# ERN1

Organism: Homo sapiens
Source: Harmonizome dataset LINCS L1000 CMAP CRISPR Knockout Consensus Signatures
Set type: gene perturbation
Association: gene-gene associations by differential expression of gene A following perturbation of gene B
Measurement: gene expression by L1000 assay

endoplasmic reticulum to nucleus signaling 1. The protein encoded by this gene is the ER to nucleus signalling 1 protein, a human homologue of the yeast Ire1 gene product. This protein possesses intrinsic kinase activity and an endoribonuclease activity and it is important in altering gene expression as a response to endoplasmic reticulum-based stress signals. [provided by RefSeq, Jul 2008] (NCBI Entrez Gene Database, 2081)

Increased expression (249):
PCNA, ISG15, IFI44L, IFIT1, MX1, SCGB2A2, LY6E, TYMS, TIMP1, TNC, ABCC4, IFI6, LTF, CP, KRT23, GOLGA8A, VCAM1, EEF1A2, NNMT, DNAJA3, RAB13, PCLAF, HSPB8, IFI27, BST2,
PKM, ACSL1, IRF7, KCNJ16, TNFRSF10B, CLU, ARNT2, FGB, PTK2, PLP2, FXYD2, KLHL9, IFI44, OAS3, OAS1, MAOB, AQP1, ADM, IFIT3, SCGB1D2, CITED2, DEFB1, BAG3, ASPH, SLC30A1,
C3, MXI1, SLC2A5, DUSP5, MT1H, TRIM9, PLAAT3, RHOB, COL6A1, TFPI, SLBP, IGFBP5, CRYAB, SOX9, MX2, MGLL, SLC4A1, COMT, MT1HL1, HERC6, HBD, MT2A, SOD2, GRB7, NT5E,
OXTR, GRAMD2B, KRT7, GPX3, MELK, MFAP3L, CDH6, XAF1, TRIM22, ADIRF, GALNT14, PCMTD2, CA12, RAB4A, MAP3K7CL, SFXN3, ETFB, HILPDA, PRG2, CDKN1A, ZNF83, IGF2BP3, AKAP12, TMX4, MAGEA3,
COL6A2, STK32B, VDAC1, BEX4, MT1E, PLAUR, FN1, SIK1, DRAM1, CCNG2, NOTCH2NLA, HOXB2, GATM, ITGA3, WDR1, GABARAPL1, RTN2, PPP1R1A, NPAS2, BEX3, TGFBI, EHHADH, ZNF43, TGFB1, ADAT1,
PAX5, SACS, GOLM1, SLC2A1, SLC25A37, HHEX, UROD, HP, APOLD1, HMGCS1, DDX21, KRT18, MT1X, RASSF2, PLTP, ZBTB20, FKBP4, HOPX, MAP1LC3B, RBM47, NUSAP1, DEPP1, TNFAIP6, PKD2, A2M,
OAS2, ARHGAP29, CSAD, MYBPC1, TFPI2, STOM, APOBEC3B, RFTN1, ITPKB, SAMD4A, F5, CCDC86, HAL, LAMA5, UBE2L6, MITF, ZNF512B, ARMCX3, DYNLT1, SP110, CXCR4, TM4SF4, NFIB, CHMP5, MS4A3,
IL6R, RHOF, FKBP11, P4HB, TFR2, NFAT5, CLEC11A, ARG1, ALOX5, NFE2L2, COL4A2, NPIPB3, GNAS, IRF8, CLCN3, TMEM140, RRM2, PARP12, MARCKSL1, YTHDF1, CA2, ALAS2, DPP8, GEM, KRT17,
SEC14L1, TCF4, GSDME, OBSL1, RBM38, RCAN1, CAMK2N1, CD37, PKD1P1, PGRMC2, RAB29, IMPDH2, RAPSN, SLC75A1, MET, ZYX, MMD, AHSP, TIMM17B, CHI3L1, MBOAT7, PSMB8, PLK1, INHBB, MICB,
PFKFB3, LOX, IFI35, ZMAT3, EP300, SIGLEC15, CST6, ARHGEF10, MMP9, CTSA, SLC38A1, RPS26, RSAD2, CD40, SERPING1, LONP2, PXDN, MCAM, SPARC, ZCCHC2, ARHGAP6, TRIB3, FIS1, TOB1

Decreased expression (250):
SFRP4, AGR2, PTGER4, OLFM4, LGR5, DACH1, GATA6, ADGRL2, AKR1C2, LEFTY1, MMP12, CACNA2D2, CCNB1, TSPAN8, NDNF, GPX2, CDC42, AKR1C3, EPB41L4B, CMAHP, PLAT, CES1, COL14A1, LSM5, CTSZ,
FBLN1, ESRP1, TOX3, ALDH1A1, AKR1C1, PID1, CEACAM5, MYB, GLUL, DCN, TMC5, PLBD1, HLA-DQA1, CEACAM6, DUOX2, ELN, PTPRN2, LAMP5, CEP15, ADH1C, ESR1, STEAP1, LGALS13, MNAT1, LTBP2,
PDGFRA, MYO1B, TBC1D31, SDC1, MAP7, NOX1, EPHB2, IRF6, ATP10B, MDFIC, MMP3, CERS6, CCP110, ZNF423, HPGD, MUC4, TCF21, TSPYL5, PKP2, SERPINF1, NSDHL, OGN, ACP5, KLF5, GASK1B,
DACT1, EPCAM, CLCA1, PRELP, LGALS4, CD1D, EGFL6, NEBL, FAM171A1, AOC1, FBXO21, ALDH3A2, DPYD, CEACAM7, SCGB1A1, GTPBP8, RHOBTB3, ITGBL1, ADH1B, SLIT2, HLA-DPA1, PSMD10, CCNA2, EMP2, CDH1,
IFT57, USP6NL, BMI1, TRIM36, SLC27A2, ITGA4, GRK5, FZD5, COL4A6, MYH11, ALDH1A3, AP2B1, VANGL1, NCK1, KYNU, S100A8, RIMS3, NECTIN3, MRS2, YAP1, FGL2, GNAO1, ERBB4, TFDP2, PSEN1,
ISLR, SERINC5, MECOM, EXOC5, PPP2R5E, MARCKS, SAMHD1, VLDLR, TMEM14A, CPB1, ETS2, HSD17B6, TPPP3, PLXNA2, WLS, CASP10, PHKA1, CASP1, ARHGAP32, NAT1, FBLN5, TOX, DDIT3, IQGAP2, ALCAM,
COL16A1, SPINK4, TMOD3, RNF43, EFNB2, ATP11B, CCR2, TAGLN, CA4, REG1B, EHF, EXT2, CEBPG, PITRM1, CEP70, ASCL1, CD2, SRC, NUDT21, PGC, EFHD2, BUB1, GABRP, KCTD12, MAP2K6,
STK38L, OSR2, SLC16A2, RARRES1, NEDD9, CCN2, PBX3, PTPRD, PENK, CCL14, COMP, CLCA4, SVIL, NKX2-1, CD1E, ITGAE, CILP, GATC, CCN5, PGAP1, CALB1, FERMT1, GIMAP6, HDAC4, CSTA,
MPZL2, WFDC2, LRRC49, CANT1, CTSH, TSPAN7, PON3, ADH5, AEBP1, DERL1, FDX1, GNA14, AUTS2, ROBO1, ELF3, GPA33, SIGIRR, SGCB, CTNNB1, ACP6, COL4A5, PTGIS, MFAP2, NUP160, AGPAT5,
FGFBP1, CYP39A1, DLGAP5, RSBN1, MFAP4, ASPN, HIPK3, TMEM35A, SPAG1, FOXA2, SERPINA5, FBP1, SLC25A14, LGR4, CFTR, RAB23, SIX1, CD8A, ZW10, FXYD1, ISL1, DIAPH2, PIGR, PFKFB2, GNA13

Link: https://ncbi.nlm.nih.gov/gene/2081
